Organism: Homo sapiens
Source: Harmonizome dataset Carcinogenome Chemical Perturbation Carcinogenicity Signatures
Set type: small molecule perturbation
Association: gene-small molecule perturbation associations by differential expression of gene following small molecule perturbation
Measurement: gene expression by L1000 assay

Increased expression (8):
RPL39L ARID5B DYRK3 SNAP25 BDH1 MMP1 BACE2 COQ8A

Decreased expression (9):
CCDC86, SGK1, STUB1, HMG20B, POLR2I, PSMB8, TSR3, QPCT, MAGEC1

Gene set: CRCGN016_MCF10A.TP53.M_24H:J20
nitrobenzene 34.26 um perturbation at 24 h in MCF10A.TP53.M (Carcinogenome)
